Gene list: BB-75-YK01_1uM
Species: Homo sapiens
Database: Harmonizome dataset NIBR DRUG-seq U2OS MoA Box Gene Expression Profiles
Description: Dose=1uM, 4-Phenylmethoxy-6-oxa-1-azabicyclo[3.2.1]octan-7-one (Novartis, 74349553)
Link: https://pubchem.ncbi.nlm.nih.gov/compound/74349553
Set type: drug perturbation
Association: gene-drug perturbation associations by differential expression of gene following drug perturbation
Measurement: gene expression by RNA-seq

Increased expression (7):
CCT7 MYL12B NDUFA9 UQCR11 RPL38 COX6B1 PSMB4

Decreased expression (3):
- PTBP1 (polypyrimidine tract binding protein 1)
- PMEPA1 (prostate transmembrane protein, androgen induced 1)
- PPM1G (protein phosphatase, Mg2+/Mn2+ dependent 1G)
